Organism: Homo sapiens
Source: Enrichr library LINCS L1000 Chem Pert
Set type: genes differentially expressed after treatment with a drug or compound
Resource: https://clue.io/

Up-regulated or higher (66):
- ABCB6 (ATP binding cassette subfamily B member 6 (LAN blood group))
- ABCC6 (ATP binding cassette subfamily C member 6)
- ABR (ABR activator of RhoGEF and GTPase)
- ADAM18 (ADAM metallopeptidase domain 18)
- ALDH18A1 (aldehyde dehydrogenase 18 family member A1)
- AMZ2 (archaelysin family metallopeptidase 2)
- ANKRD12 (ankyrin repeat domain 12)
- APBB2 (amyloid beta precursor protein binding family B member 2)
- APEH (acylaminoacyl-peptide hydrolase)
- APOA1 (apolipoprotein A1)
- ATG9A (autophagy related 9A)
- BEX4 (brain expressed X-linked 4)
- C2CD5 (C2 calcium dependent domain containing 5)
- CACNB2 (calcium voltage-gated channel auxiliary subunit beta 2)
- CASKIN2 (CASK interacting protein 2)
- CASP10 (caspase 10)
- CASQ2 (calsequestrin 2)
- CBLL1 (Cbl proto-oncogene like 1)
- CCL19 (C-C motif chemokine ligand 19)
- CD81 (CD81 molecule)
- CDC45 (cell division cycle 45)
- CELA2B (chymotrypsin like elastase 2B)
- CENPM (centromere protein M)
- CHMP1B (charged multivesicular body protein 1B)
- CIB2 (calcium and integrin binding family member 2)
- CLN3 (CLN3 lysosomal/endosomal transmembrane protein, battenin)
- CSHL1 (chorionic somatomammotropin hormone like 1)
- CTDSP1 (CTD small phosphatase 1)
- DTL (denticleless E3 ubiquitin protein ligase adapter)
- EDA (ectodysplasin A)
- EHD1 (EH domain containing 1)
- ELOC (elongin C)
- EP300 (EP300 lysine acetyltransferase)
- EPAS1 (endothelial PAS domain protein 1)
- FBXW10B (F-box and WD repeat domain containing 10B)
- FGFR2 (fibroblast growth factor receptor 2)
- FOXI1 (forkhead box I1)
- GAR1 (GAR1 ribonucleoprotein)
- GNAI3 (G protein subunit alpha i3)
- GORASP2 (golgi reassembly stacking protein 2)
- HTRA1 (HtrA serine peptidase 1)
- HUS1 (HUS1 checkpoint clamp component)
- ICAM3 (intercellular adhesion molecule 3)
- KHSRP (KH-type splicing regulatory protein)
- KRIT1 (KRIT1 ankyrin repeat containing)
- KRT12 (keratin 12)
- L1CAM (L1 cell adhesion molecule)
- MROH9 (maestro heat like repeat family member 9)
- MTF2 (metal response element binding transcription factor 2)
- NMT1 (N-myristoyltransferase 1)
- SLC35F6 (solute carrier family 35 member F6)
- SYNE2 (spectrin repeat containing nuclear envelope protein 2)
- TACC2 (transforming acidic coiled-coil containing protein 2)
- TRIM13 (tripartite motif containing 13)
- WASHC3 (WASH complex subunit 3)
- ZNF783 (zinc finger protein 783)
- ZNF787 (zinc finger protein 787)
- ZNF79 (zinc finger protein 79)
- ZNHIT2 (zinc finger HIT-type containing 2)
- ZNHIT3 (zinc finger HIT-type containing 3)
- ZNHIT6 (zinc finger HIT-type containing 6)
- ZPBP (zona pellucida binding protein)
- ZSCAN12 (zinc finger and SCAN domain containing 12)
- ZSCAN16 (zinc finger and SCAN domain containing 16)
- ZYX (zyxin)
- ZZEF1 (zinc finger ZZ-type and EF-hand domain containing 1)

Down-regulated or lower (108):
- ACSBG1 (acyl-CoA synthetase bubblegum family member 1)
- ADAMTS7 (ADAM metallopeptidase with thrombospondin type 1 motif 7)
- AKIRIN2-AS1
- ALX3 (ALX homeobox 3)
- AMACR (alpha-methylacyl-CoA racemase)
- AMDHD2 (amidohydrolase domain containing 2)
- ANXA11 (annexin A11)
- APP (amyloid beta precursor protein)
- ARFIP1 (ARF interacting protein 1)
- ARHGAP19 (Rho GTPase activating protein 19)
- ARHGAP33 (Rho GTPase activating protein 33)
- ARHGAP35 (Rho GTPase activating protein 35)
- ATP2A3 (ATPase sarcoplasmic/endoplasmic reticulum Ca2+ transporting 3)
- ATP2C1 (ATPase secretory pathway Ca2+ transporting 1)
- ATP6V0A1 (ATPase H+ transporting V0 subunit a1)
- ATP6V0E1 (ATPase H+ transporting V0 subunit e1)
- ATP6V1C1 (ATPase H+ transporting V1 subunit C1)
- BCLAF1 (BCL2 associated transcription factor 1)
- BHLHE40 (basic helix-loop-helix family member e40)
- BICD2 (BICD cargo adaptor 2)
- BLVRB (biliverdin reductase B)
- BUB1B (BUB1 mitotic checkpoint serine/threonine kinase B)
- CACNB1 (calcium voltage-gated channel auxiliary subunit beta 1)
- CACYBP (calcyclin binding protein)
- CAD (carbamoyl-phosphate synthetase 2, aspartate transcarbamylase, and dihydroorotase)
- CAPG (capping actin protein, gelsolin like)
- CAPN1 (calpain 1)
- CAPN10 (calpain 10)
- CAPNS1 (calpain small subunit 1)
- CAPRIN1 (cell cycle associated protein 1)
- CARMIL1 (capping protein regulator and myosin 1 linker 1)
- CCDC30 (coiled-coil domain containing 30)
- CDC40 (cell division cycle 40)
- CEP85 (centrosomal protein 85)
- CHD8 (chromodomain helicase DNA binding protein 8)
- CHRNA5 (cholinergic receptor nicotinic alpha 5 subunit)
- CLDN7 (claudin 7)
- CLEC11A (C-type lectin domain containing 11A)
- CLN8 (CLN8 transmembrane ER and ERGIC protein)
- COL14A1 (collagen type XIV alpha 1 chain)
- CTAG2 (cancer/testis antigen 2)
- CTRL (chymotrypsin like)
- CUL4A (cullin 4A)
- CYP3A7 (cytochrome P450 family 3 subfamily A member 7)
- DGCR11 (DiGeorge syndrome critical region gene 11)
- DKK3 (dickkopf Wnt signaling pathway inhibitor 3)
- DRAM1 (DNA damage regulated autophagy modulator 1)
- DUSP3 (dual specificity phosphatase 3)
- DYRK1B (dual specificity tyrosine phosphorylation regulated kinase 1B)
- ELK1 (ETS transcription factor ELK1)
- EN1 (engrailed homeobox 1)
- ENDOU (endonuclease, poly(U) specific)
- EPN1 (epsin 1)
- FAM135A (family with sequence similarity 135 member A)
- FDFT1 (farnesyl-diphosphate farnesyltransferase 1)
- GABRR2 (gamma-aminobutyric acid type A receptor subunit rho2)
- GAPVD1 (GTPase activating protein and VPS9 domains 1)
- GCAT (glycine C-acetyltransferase)
- H4C4 (H4 clustered histone 4)
- HDAC6 (histone deacetylase 6)
- HFE (homeostatic iron regulator)
- HLA-DMA (major histocompatibility complex, class II, DM alpha)
- HOMER2 (homer scaffold protein 2)
- IFT74 (intraflagellar transport 74)
- INF2 (inverted formin 2)
- ING1 (inhibitor of growth family member 1)
- ITGB3 (integrin subunit beta 3)
- ITPR1 (inositol 1,4,5-trisphosphate receptor type 1)
- JPT2 (Jupiter microtubule associated homolog 2)
- KCNQ3 (potassium voltage-gated channel subfamily Q member 3)
- KIAA0509
- KIAA0513 (KIAA0513)
- KIF18B (kinesin family member 18B)
- KIF5C (kinesin family member 5C)
- KRT31 (keratin 31)
- LGI1 (leucine rich glioma inactivated 1)
- LINC01565 (long independently transcribed non-coding RNA 1565)
- LMX1B (LIM homeobox transcription factor 1 beta)
- LRP3 (LDL receptor related protein 3)
- MAGOHB (mago homolog B, exon junction complex subunit)
- NCK2 (NCK adaptor protein 2)
- NPR1 (natriuretic peptide receptor 1)
- NR2F6 (nuclear receptor subfamily 2 group F member 6)
- NTRK2 (neurotrophic receptor tyrosine kinase 2)
- PDIA5 (protein disulfide isomerase family A member 5)
- PGAM1 (phosphoglycerate mutase 1)
- PHKB (phosphorylase kinase regulatory subunit beta)
- PMPCA (peptidase, mitochondrial processing subunit alpha)
- POU4F2 (POU class 4 homeobox 2)
- PPP2R5D (protein phosphatase 2 regulatory subunit B'delta)
- PSMG1 (proteasome assembly chaperone 1)
- PTPRF (protein tyrosine phosphatase receptor type F)
- RAC2 (Rac family small GTPase 2)
- REEP4 (receptor accessory protein 4)
- SFN (stratifin)
- SH3BP5 (SH3 domain binding protein 5)
- SMNDC1 (survival motor neuron domain containing 1)
- ST3GAL6 (ST3 beta-galactoside alpha-2,3-sialyltransferase 6)
- TIMCC (TIM double twin CX3C motif chaperone)
- TLCD3A (TLC domain containing 3A)
- TMEM109 (transmembrane protein 109)
- TMPRSS3 (transmembrane serine protease 3)
- TP53BP1 (tumor protein p53 binding protein 1)
- ZNF821 (zinc finger protein 821)
- ZNF83 (zinc finger protein 83)
- ZWINT (ZW10 interacting kinetochore protein)
- ZXDB (zinc finger X-linked duplicated B)
- ZXDC (ZXD family zinc finger C)

Gene list: CPC001 HCC515 6H-tws119-10.0
